# GSE150634_1_v_0_cd28_mouse

Organism: Mus musculus (genes given as human orthologs)
Source: Harmonizome dataset RummaGEO Gene Perturbation Signatures
Set type: gene perturbation
Association: gene-gene perturbation associations by differential expression of genes across RNA-seq samples from NCBI GEO
Measurement: gene expression by RNA-seq

cd8+ 12h strain c57bl/6 wt splenic cells stimulated anti cd3/cd28 12h. vs cd8+ 12h strain c57bl/6 lrch1 ko splenic cells stimulated anti cd3/cd28 12h. (RummaGEO, )

Increased expression (409):
AARSD1, ABCE1, ABHD17C, ACOT7, ADRM1, ALDH7A1, AMPD2, ANAPC15, ANG, ANKRD13B, ANP32B, APMAP, ARL1, ARPP19, ARRDC3, ARTN, ATF4, ATF6B, ATP5MC3, ATP6V1H, B3GALT6, BANF1, BCAT1, BCCIP, BHLHE22,
BLMH, BSG, BYSL, C18orf54, C1QBP, C8orf76, CA12, CALU, CCDC124, CCDC33, CCDC43, CCDC85A, CCDC86, CCT7, CDV3, CHCHD4, CHEK1, CINP, CISD3, CMSS1, CNBP, CNIH1, COPS6, COQ7, COX5A,
COX7C, COXFA4, CPPED1, CSRNP1, CTPS1, CWF19L1, CYC1, CYP20A1, DCTPP1, DDX1, DDX10, DDX18, DDX21, DDX39A, DIMT1, DNAJC1, DNAJC11, DNAJC19, DNTTIP2, EBNA1BP2, EEA1, EEF1D, EEF1E1, EIF2B1, EIF2B2,
EIF2S1, EIF2S2, EIF3G, EIF3J, EIF4A1, EIF4E, EIF5A, EIF5B, EIF6, EML4, ERGIC1, ESF1, ETF1, EXOSC1, EXOSC2, FARSB, FBL, FH, FST, FTSJ3, FUS, GALK1, GAR1, GART, GCSH,
GEMIN6, GFM1, GLRX3, GNL3, GPATCH4, GPX1, GRWD1, GTPBP4, GUSB, H3-3B, HAT1, HDAC1, HIRIP3, HMGN2, HNRNPC, HNRNPK, HPRT1, HSD17B12, HSPA4, HSPA9, HSPD1, HSPE1, IFRD2, IL17A, IMP3,
IMP4, IMPDH2, INSIG1, IPO7, IRAK3, IRS1, ISY1, ISYNA1, KCNK3, KDELR2, KNOP1, KTI12, L3MBTL2, LAMA5, LAP3, LARP4, LCP2, LDHA, LMAN1, LMNB1, LPCAT2, LSG1, LSM7, MAGOHB, MAK16,
MALT1, MANF, MAPK6, MAPKAPK2, MAT2A, METAP1, METTL1, METTL16, MFSD2A, MGAT2, MIA2, MIF, MISP3, MMP27, MOGS, MPDZ, MPHOSPH10, MPHOSPH6, MRPL15, MRPL16, MRPL20, MRPL28, MRPL33, MRPL4, MRPL47,
MRPS10, MRPS24, MRPS25, MRPS33, MRPS5, MRTO4, MTAP, MTDH, MTHFD1, MTHFD1L, MTRR, MYO19, NAA15, NAA50, NAF1, NAP1L1, NARS1, NASP, NCBP1, NDUFAF4, NDUFS4, NEFH, NFKB1, NHP2, NIP7,
NKRF, NLN, NOA1, NOC3L, NOL11, NOL8, NOL9, NOLC1, NOP10, NOP16, NOP2, NOP56, NOP58, NPM1, NPM3, NSUN2, NSUN5, NUCB1, NUCLEOLIN, NUDT19, NUP133, NUP85, NUS1, NUTM1, ORC2,
ORMDL2, OTUD6B, PALS2, PCNA, PDAP1, PDCD11, PDCD1LG2, PDXK, PES1, PEX12, PFAS, PFDN2, PFDN4, PFN1, PGK1, PHAX, PHB1, PHF5A, PHLDA1, PHTF2, PIDD1, PIGF, PIM3, PMPCA, PNO1,
POLR3D, POLR3E, POLR3H, POMP, POP1, PPAN, PPAT, PPID, PPIE, PPIF, PRMT1, PRMT3, PRPF31, PSAT1, PSMA6, PSMB3, PSMB5, PSMB7, PSMC6, PSMD14, PSMD6, PSMD7, PSME3, PSPH, PTMA,
PTPN7, PTPRS, PUM3, PUS7, PUS7L, PUSL1, PWP2, QNG1, QTRT2, RAB7A, RABGGTB, RAE1, RARS1, RBM17, RBM34, RBPJ, RCC1, RIOK2, RMI2, RPL3, RPL7L1, RPN1, RPS19BP1, RPS2, RRP12,
RRP1B, RRP8, RRP9, RRS1, RSAD1, RSL1D1, RTRAF, RUVBL1, RWDD4, SAE1, SAMM50, SEC61A1, SEPTIN11, SF3B4, SGTA, SHMT1, SKIC8, SLC16A1, SLC19A1, SLC1A5, SLC25A1, SLC25A32, SLC25A5, SLC35F5, SLC35H1,
SLC38A1, SLC3A2, SLC6A3, SLC7A1, SLC7A5, SLC9A5, SLF1, SMARCAD1, SMS, SNRPB, SNRPB2, SNRPD1, SNRPE, SNRPF, SNU13, SNX5, SRM, SRSF1, SRSF2, SSR4, SSTR3, STK39, STRAP, SUCLG1, SURF2,
SYNCRIP, TAF1D, TARS1, TCERG1, TFRC, TIMCC, TIMM10, TIMM17A, TIMM8A, TIMM9, TNFRSF4, TNFRSF9, TNFSF8, TNPO3, TOMM20, TOMM5, TOP1, TPI1, TRMT61A, TSLIG3A, TSNAX, TSR1, TSR2, TTC27, TUBA1C,
TUFM, TWNK, TXNL1, UBE3D, UBIAD1, UMPS, UQCR11, URM1, USP14, USP2, UTP4, UXS1, VDAC2, VMA12, VMA22, WDR12, WDR3, WDR36, WDR4, WDR43, WDR46, WDR55, WDR75, XAB2, XPOT,
XXYLT1, YARS1, YBX3, YDJC, YRDC, ZCRB1, ZMAT2, ZNHIT6, ZSCAN22

Decreased expression (225):
WASHC4, CSTPP1, IL16, RNF38, SCAI, ITPRIP, HERC2, MFSD6, TBXA2R, PITPNC1, TNRC6A, BICDL1, ATP6V1D, PIGP, TBC1D20, SRPK2, POU3F1, DONSON, SLC35E2B, DAP, TECPR1, CIRSR, WDR19, MINAR1, CYLD,
RETREG2, PDE4D, FHIP2A, USP34, RMND1, TMEM95, USP3, OXR1, S100PBP, MARCHF6, TRAF3IP3, USF1, H2AZ2, SPATA6, POU6F1, SCARB2, DUSP10, HECA, MECP2, TMEM126B, PIK3IP1, KMT5B, UST, HSDL1, SIN3A,
ARMC3, DUSP11, NFATC3, SPTBN1, NSUN6, STAG2, PJA2, RICTOR, ALDH8A1, LRCH1, ESYT2, WASF1, NUMB, FHIP1B, SLX1A, SUPT20H, SRI, TNRC6B, ZGPAT, ZYG11B, FAM168B, SCML4, TRIM21, HAPSTR1, APPL2,
JAKMIP1, ABCC5, ABLIM1, ELK4, IP6K1, PXMP4, CTDSP2, TUG1, PRR18, IDS, PCM1, AKTIP, DYNC2H1, KCTD18, MADD, ZBTB11, GLG1, RBMS1, CTPS2, SETX, ENTREP3, C11orf68, ST8SIA1, LYSMD1, PAPOLG,
ATP6V0D2, MSL1, ETS1, RAB22A, MAPK9, TOB1, SEC22C, ZNF276, CEP70, BACE1, FBXL20, C16orf54, TMC4, BLTP1, LETM2, AFF1, STAT1, AXIN2, VEZF1, PALS1, FAM47E, SMARCA2, UGT3A1, LEMD2, PPM1B,
HCFC2, RANBP10, DOCK2, UIMC1, PLIN5, RASAL3, FAM117B, SP4, FAM78A, NIPBL, CDS2, MAPK8, TSPAN14, DCAF6, TMX4, CDC42BPG, GOLGB1, TMC8, RBM33, PHF8, DGKA, EHD3, PRKAG1, KIAA0586, CALCOCO1,
PAN3, ADH1C, EPB41, DCAF12, BNIP3L, PPIL4, ELF4, SPATA1, VPS13D, TLCD5, TFDP2, CNTNAP5, SESN3, AMFR, SLC44A2, SUSD6, SNTB1, CCDC126, ZNF169, TRAF2, ELF2, PABPN1L, SELL, ARL6IP5, SLC2A9,
PRKACB, OTULINL, ARL13B, NUMA1, JAG2, MDM4, DPF2, MBD1, STK10, HSD17B2, NIPAL3, DZIP1, TBC1D10C, ITPR2, PBX2, RFX1, PATJ, KHK, BRWD1, DOCK11, SLC4A10, CCDC28A, DLGAP4, INPP1, LCAT,
CHMP5, SPINDOC, FAM241A, TRPC4AP, ISLR, WDR81, ZNF236, MAU2, STK4, NHERF1, ZNF395, ANKRD13D, ZFYVE16, SLC35B3, PBXIP1, UBN2, PHF3, UTRN, TLR6, FOXH1, FBXL12, ADD1, GTF2IRD2, GLT8D1, TCF7

Study: GSE150634
Link: https://rummageo.com/term-search?q=GSE150634
